MIER2
Homo sapiens, Harmonizome dataset CM4AI KOLF21J CRISPRi Gene Perturbation Atlas

mesoderm induction early response 1, family member 2.  (NCBI Entrez Gene Database, 54531)

Set type: gene perturbation
Association: gene-gene perturbation associations by differential expression of gene A following perturbation of gene B
Measurement: gene expression by RNA-seq

Increased expression (214):
NIBAN3, AHSG, NTN5, ZNF750, BMP8B, RAD21L1, SPEF1, ADAM20, SOST, TMPRSS12, CLDN2, TMIE, PRR22, ART1, OR52N2, TNFSF13, GTSF1, HLF, SMIM31, HCN2, KRTAP5-11, ADCY4, SSTR3, NFAM1, FOXR1,
GJB1, GJB3, PAX6, CXorf65, SSTR1, PCDHB4, CTRC, MFAP5, TAL2, SPMIP10, RNASE6, TECTB, EPHB3, SLC10A6, KIAA1755, FAM9B, TMEM132C, GPAT2, RPEL1, SLC39A12, GATA4, LCN15, CACNG1, CYP4F12, CXCL2,
BRINP3, OTUD6A, LYZL6, SCGN, FAM167B, ABCB11, DLK2, MS4A5, PRDM7, ZNF705D, LMNTD1, SPIC, MYH6, ST6GALNAC1, NFIX, ANGPTL8, DUSP29, TUBB8B, H4C14, MDFIC2, TEX50, GPR83, FRK, TARM1, MAP3K7CL,
SLC6A7, PTTG2, ATP13A4, RAB44, OASL, NXPE2, FCGR2B, ULBP1, DMBX1, SLC9A3, TBX3, CREB3L3, MYOC, NPFF, GJD3, SPATA31H1, CDC20B, TEX19, P2RX6, PLA2G4E, CMTM5, CHRFAM7A, RAB40AL, PROK1, OR1B1,
FZD1, ALOX15B, ABCA10, POU3F2, IFNL4, CPO, TTC9B, ITGBL1, MBOAT4, ARR3, CXCR4, PCP2, SMIM22, C2orf66, WFDC8, SULT2A1, FAM177B, APOC2, MAGEA11, EGR2, POTEF, FUT3, ARHGAP40, CLCNKB, DKK1,
CLEC18A, SYT5, BTG4, GOLGA8T, NLRP9, DKK2, C5orf46, ICAM2, GCNT3, GBA3, KCNA7, R3HDML, SAMD9, TBX1, LRRC74A, CD8A, ITGA10, GALNT15, MT1A, SDS, VTCN1, ROS1, NAT16, PMP22, ATP5MGL,
SLC16A13, DEUP1, SLC4A11, CBLIF, PTPN20, AGK, SLC5A8, CNTD1, PGLYRP1, AZU1, ITGAL, ISG15, TERF2IP, PI4K2B, USP25, PLIN2, RAD51, ENGASE, DPP10, HS3ST1, LCN2, EIF3A, HSH2D, TJP2, HSPG2,
IARS1, VPS33A, BTN3A3, ITPRID2, TOP2B, CHPT1, CFAP69, ARL6IP6, KIFBP, AFAP1, PGBD1, PRP4K, FAN1, GCC2, GLRA3, FRS2, SOBP, ST3GAL3, ANXA4, NAT10, CXXC1, DNAAF10, P2RY12, PLCXD2, LIN54,
KIF7, SLC6A16, SPINDOC, SARS1, CCDC88A, PUDP, MMP24, SNCAIP, MIB2, RNF217, DIRAS1, ATG16L1, SHARPIN, TRIM35

Decreased expression (127):
GPRASP1 FCRL5 GCNT7 ANKRD7 RGL4 ACP5 CNNM1 HTR4 PXT1 DNASE1L2 PRSS53 TNFRSF13B LURAP1L ABCC9 USP50 GPRC5A IRX1 S100A2 BMP5 RPL3L MAGED4 TNFSF4 MS4A6E ALPK2 APOA1
COX7A1 CLIC5 MYOT AMH SERPINB8 GATA5 DDTL CNGB3 TRIM55 RUNX3 LEF1 SMPD3 GOLGA6L4 DRC5 FNDC8 OLFML1 GSTM2 TEX101 PCDHB14 PYY MPZL2 GAB3 EAPP ARMCX3 CCDC127
BEND5 TMC1 PCLAF AKAP10 INTS3 METRN CFAP210 CUL5 USP21 PSD TLE2 AVPI1 KIAA2012 DNAH12 BARX1 DCLK3 TNS1-AS1 DNAAF19 SHISAL2A DRC3 PTN MIER2 TRAPPC9 PAFAH2 DRG1
BRAT1 CBX3 LTBP3 LRRC17 APPL2 HNRNPM FAM78A EXTL3 TRAK1 RHBG SLC47A1 CLDN3 DNAH1 ULBP3 VENTX KANK4 BASP1 UQCRC1 FBXO9 MFSD11 SH3PXD2A AGAP9 ZNF717 FAM110D ADPRH
DCBLD2 OXTR KIRREL2 PTCH1 CLEC16A PCDHA5 MAFA SLITRK4 KCNAB1 MOB3C SELENOV BBS7 MLXIPL ZZZ3 ISOC2 DCLRE1C RPF1 TMEM255B H1-2 ERI2 WASL RNPC3 ACSL1 PSMB4 HDHD5
LCMT1 TSTD2
